# RP2

Organism: Homo sapiens
Source: Harmonizome dataset LINCS L1000 CMAP CRISPR Knockout Consensus Signatures
Set type: gene perturbation
Association: gene-gene associations by differential expression of gene A following perturbation of gene B
Measurement: gene expression by L1000 assay

retinitis pigmentosa 2 (X-linked recessive). The RP2 locus has been implicated as one cause of X-linked retinitis pigmentosa. The predicted gene product shows homology with human cofactor C, a protein involved in the ultimate step of beta-tubulin folding. Progressive retinal degeneration may therefore be due to the accumulation of incorrectly-folded photoreceptor or neuron-specific tubulin isoforms followed by progressive cell death [provided by RefSeq, Jul 2008] (NCBI Entrez Gene Database, 6102)

Increased expression (250):
RPS4Y1, HSPA1A, CXCL12, AZGP1, INAVA, ETFB, CASP2, G0S2, ECM1, S100A9, MGLL, VNN1, S100A8, CRYAB, CTSG, PDZK1IP1, PUF60, CCN2, SPRY2, KLF6, THBS2, PXDN, EEF1A2, AKR1C2, CHAC1,
KRT14, FABP4, EPS8L2, AKAP12, EIF1AY, TUBA4A, COCH, IER5, CD81, SLC43A3, DNAJB1, HSPH1, ARPC1B, CYP4B1, SERPINB2, DEFB1, KDM5D, NPIPB3, LCP1, PFKFB3, TFPI2, FOSB, GPX3, KRT15, SLC1A1,
ADM, LHFPL6, PSAP, OXTR, VDAC1, RCAN1, PTPRE, KLK11, STK10, FMO2, FHL1, AKAP8L, S100A7, MX1, TNNC1, ZFPM2, KLK10, VPS37B, LGALS3BP, HEATR1, PCK1, BBOX1, TCL1A, GSTP1, MME,
SLC67A1, C7, CYP3A5, CRISPLD2, THBS4, BLTP2, CKM, ADGRG2, RNH1, PPP1R15A, SLC18A1, MEG3, ADD3, VPREB1, INHBA, SUPV3L1, ZMIZ1, AQP3, PHLDA1, FHOD3, PAPSS2, GRN, AKR1C1, DCN, RFTN1,
MEF2C, RRAGD, CLIC5, C1S, MN1, KCTD12, CYBB, AMOTL2, BAG3, NBEAL2, AOC1, JMJD6, ACSL1, RUNX1, NT5E, ME3, RELN, SPRED2, ELANE, SCAND1, BTG1, EHD3, KLF11, EGR3, GPR137B,
ZNF611, PROM1, PTN, RGS4, RARRES2, IGFBP6, ARMCX1, BIN1, CRCT1, C14orf132, EPS8L1, GAS1, VCAN, PELI1, AZU1, JPT1, MYL2, MPO, BGN, HSPA6, TRIM29, NEFM, RECK, ARHGEF10, S100A12,
TTN, TSPO, YWHAB, HSPB1, YBX3, IGLL1, LAT2, TNIP1, PDZK1, MYL1, PRTN3, ANKRD11, BTF3P11, HTATIP2, SFRP1, ZNF91, ZEB2, BMP2, PIM1, IFIT3, MCM2, IRAK1, GLYAT, SRPX, MVP,
RRP12, GOLGA8A, FAM50A, TNNC2, SMAD3, CTSA, PDLIM5, ANPEP, TRIM16, AKR1B1, SORBS1, USP6NL, GYPC, LAMA2, RTN2, CTBP2, HSPB8, PPP1R16B, PLIN3, RRAD, TRIP6, AREG, KLHL41, GDF15, HSP90B2P,
MKNK2, IRS2, TIMP4, CDC25A, JAK1, RBM26, SERPINA1, MAFB, DUSP2, TCN1, PPFIBP2, LONP1, IFRD1, OGN, ATP8B1, NSDHL, SYNE3, CYB5R2, IFRD2, UBE2G2, ADIPOQ, PPIF, LTBP2, HIP1, BOP1,
PNMA2, CFB, DDX3Y, CDK9, THBS1, HLA-B, LGALS4, ZMYND8, GARS1, FMO1, P3H2, NKG7, AOX1, SLC25A37, TNNT1, SS18, CST7, ZNF185, UCHL1, BHLHE41, LY6E, LCN2, DUSP1, ACAT1, PMAIP1

Decreased expression (249):
CCNB1 XIC MNAT1 AGR2 SERPINI1 CXCL10 DNAJA3 PLOD2 ITGAE CHKB FXYD3 MSX1 PBK ENC1 TSPAN6 LMO3 CADM1 TSPAN13 GALNT1 SORD PDLIM1 RCN2 CXCL9 RGS10 TMT1A
GFAP GPM6B TPD52 HEY1 GLO1 CTSK RPS6KA5 MRTFB RNASE1 AQP4 DRC9 ANOS1 PLA2G4A ENO2 SNX3 COPS4 COL4A5 ARL6IP1 ST6GALNAC2 LYPLA1 STXBP6 CPVL ARNT2 PGF DYNLT1
ARF3 EFHD1 NSL1 ENTPD1 NFE2L2 PALLD HPGDS TCIM GNAS SDC2 TMEM165 CEP15 EIF4G1 FOXF1 MYO1D CLCA1 MOCS2 NUPR1 RHOB CPS1 ADAMDEC1 SHTN1 ECI2 FCGBP SUB1
GPR37 RAP1GDS1 MKNK1 SKP2 HLA-DMB KCNS3 CD58 DYNC1I1 AKR7A2 PTTG1 FOXA1 SLC25A46 SMARCA1 CRIP1 SNAI2 MMP12 USP48 EMID1 ELOVL5 ARPC5 BBS4 NDP NRN1 PHACTR2 TMEM158
SKIC8 CALD1 MAOA F13A1 CDKN3 CHST2 FAM162A MAP7 SRP9 SNX7 SSX1 NDUFB6 TDP2 EFHC2 BTBD3 HINT1 PPT1 SUV39H1 KRCC1 NDUFB1 REG3A SLC1A3 DPM3 DCPH1 CPA3
LPXN ST18 CHI3L1 CYP2B6 PRDX2 TMEM106C NMB ACKR3 HPRT1 CDKN2C LIMA1 ENPP2 CDCA4 PPIC EFCAB11 CHI3L2 MDFIC RAB32 CCL8 COPS7A MICAL2 CPE PCSK6 GET1 SMYD2
S100A2 RPS6KC1 PLGRKT GALNT7 TIPRL HK2 ASF1A GABARAPL2 PPP3CA CXCL13 VAMP7 CLDND1 TNFSF4 HAT1 PMP22 EZH2 CD2 NCKAP1 MGST3 CCR5 ITGB3BP TOB1 TRPS1 SNX5 AMD1
SFTPB UNC13B TTC33 FAM234B BEX1 PHB2 ANKMY2 PFDN5 CDH1 DNAJC24 COL9A2 NME4 THAP12 SHROOM2 CNTNAP2 H1-2 MT1F ITM2C CHN2 TBX3 CPD MAGEA3 COMMD10 ATG5 ACYP2
SELENOF SPA17 CSRP3 CDC42 PDCD10 NUP43 UGT2B17 HSD17B6 WASL CDS1 CRLF3 RAP1A PKIG GUCY1B1 GNB1 CLMN SKP1 STEAP1 FKBP1B RAB23 CCNG1 TPSAB1 ATP5MJ ATF1 IL1RAP
SPTSSA TMEM267 RPA3 RPRD1A P4HA1 TKTL1 HMGB2 VSNL1 SSBP2 MAN1A2 BCHE ETNK1 MAPK1 PTGER4 SGCB AZF1 RSL24D1 ENPP1 CD46 RBX1 KLHL9 GSTM3 PFN2 CCL14

Link: https://ncbi.nlm.nih.gov/gene/6102
